Myb (DataSet_11_084)
Mus musculus, KnockTF

Method: differential expression after knockdown or knockout of a transcription factor or cofactor; direction is not given

Most changed genes, in the source's order (500):
Serpinb2, Perp, Mmp9, Ifitm6, Cd177, Bmp2, S100a6, Ca4, Asprv1, Mmp8, Alox15, Serpinb9g, Coxfa4l3, Il1rn, C5ar1, Fpr2, Lpl, Cth, Tlr13, S100a4, Ccl6, Olfm1, Basp1, Bst1, Retnla,
Padi4, Ltf, Klf2, P2ry10, Slfn2, Mcpt8, Lsp1, Hao1, Cxcl2, Aqp9, Ppm1l, Kcnk12, Wfdc17, Thbs1, Ifi27l2a, Ccr1, Arl4c, Lcn2, Itgb7, Slc24a3, Tinagl1, Crispld2, Cdkn2b, Fgr, Cd300lf,
Ppbp, Nt5dc2, Gadd45g, Fpr1, Tmem71, Gpr34, Fbp1, Usp11, Bex6, Sh2d5, Zfyve16, Tcp11l2, Glipr2, Lrrk2, Fyb1, Myadm, Cd200r4, Cd300ld, Clec5a, Atp7a, Tfec, Klrd1, St3gal5, Egr1, Frmd4a,
Apoc2, Stag3, Cybb, Cap1, Il7r, Samd9l, L1cam, Spp1, Cd9, Tuba1a, Itgax, Npr2, Mir22hg, Mfsd6, Slc2a3, Lgmn, Oas3, Camk1d, Itga2b, Phlda1, Klra2, Ngp, Mefv, Myo1d, Btg2,
Smpd5, Gpr137b-ps, Slc11a1, Sirpb1a, Rgs1, Cnn3, Slfn1, Rap1gap2, Igfbp4, Reck, Plbd1, Sgk1, Ikzf2, Irx5, Espl1, Zbtb8a, Ccl3, Sycp2, Fam110c, Smyd2, BC035044, Cd200r3, Olfml2b, Egr3, Mgl2,
Elane, Atad3a, Bank1, Upp1, Col5a1, Rin2, Timp2, Rasgrp4, Phgdh, Oit3, Zwilch, Antxr2, Cd84, Prodh, Zfp36, Tmcc1, Klf6, Adam8, Kit, Gria3, Ryr1, Slc2a6, Irf7, Tmem154, Zfp692,
Trim45, Tifab, Prtn3, Treml6, Pus7, Bmx, Lgals3, Acp3, Dctd, Bag2, Snhg4, Gstm2, Egln3, Ifitm3, Chst15, Serinc5, Enkd1, Usp18, Stap1, Clec4e, Mpo, Smim3, Arg2, Cdc42ep2, Ctss,
Gpc1, Mcm8, Areg, Rad54b, Il18rap, Clec4n, Glrp1, Pik3ip1, Ckap4, Mettl1, Trem1, Cd200r1, Pold1, Mybl2, Snhg26, Gpr18, Gpr174, S1pr4, Slc15a3, Ceacam1, Dancr, Ceacam10, Olfm4, Zfp783, Itgam,
Ckb, Asns, Haus5, Cdc6, Hck, 1700047M11Rik, Bace1, Camp, Ifrd2, Chtf18, Slc43a3, Slc7a8, Ak8, Stil, Mnd1, Ccpg1, Slc27a4, Brca2, Hmgn5, F7, 9330159M07Rik, Bhlhe40, Snord104, Tbc1d10c, Galnt6,
Fam216a, Pold2, Rpl12, Ung, Tob1, Il17ra, 9430015G10Rik, Timm9, Mst1, Htra2, Slc7a11, Nkg7, Agpat4, Gga2, Nrp1, Eeig1, Hirip3, Wdhd1, Clock, Dhrs3, Trp53inp2, Pax8, Bckdhb, Shmt2, Vcl,
Cyp4f18, Ggh, Smox, Naf1, Clec4d, Mocos, Tk1, Kntc1, Fmo5, Gpt2, Lig1, Ddx3y, Stk17b, Top3a, Paox, P2ry6, Dleu2, Bora, AI504432, Plek, Snhg3, Clec4a2, Nabp1, Mcm2, Prps1,
2410002F23Rik, Cst7, Hspa2, Slc25a24, Srm, Mt2, Spdl1, Ms4a3, Cpeb2, Rnf26, Mxd1, Timeless, Mcf2l, Matk, Capn2, Csrp2, Klf7, Ppargc1b, Anxa4, Svip, Degs1, Topbp1, Cenpi, Bub1, Prmt2,
Padi2, Prim1, Utp20, Dut, Uhrf1, Klc3, Dio2, Serpinb6a, Rnase6, H2-T24, Myc, Ccdc34, Rab20, Palb2, Rad51ap1, Rhou, Ublcp1, Sec16b, Gstt2, Apobr, Syce2, Pdcd1lg2, Ccdc57, Card6, Ppan,
Alms1, Ccdc149, Cdh17, Zfp658, Ankle1, Mcm7, Fam169b, Ahcy, Gatm, Snhg1, Fcgr4, Emilin2, Plp2, Reep3, Macrod1, Abtb2, Plk1, Tspan17, Cd300lb, Anxa1, Nfkbiz, Mcm3, Nop56, 4930579G24Rik, Wdr90,
Tnfsf14, Iars1, Ltb, Klf10, Celsr1, Xkr5, Aurkb, Tfpi, Psmc3ip, B4galt4, Gbp3, Npepl1, Aph1b, Rnf43, Gar1, Alox5, Zswim6, Osm, 1600010M07Rik, Gpr137b, Lrrc8c, Mreg, Stc2, Spsb4, Rhoj,
Hvcn1, Sipa1l2, Dkc1, Phf20l1, Spag5, Pik3r3, Vars1, Rpa2, 4933439C10Rik, Psat1, Rad54l, Ipcef1, Trap1, Il12a, Clhc1, Pprc1, Spc24, Snhg12, Mybbp1a, Far2, Ddit4, Acat2, Cdca7l, Pmf1, Pabpc1l,
Sh3bp5, Galk1, Ppp1r3b, Sec24d, Lmnb2, S100a9, Klra17, Cbx6, Gpr160, Msra, Pomt1, Haus4, Gng2, Brip1, Vat1, Gnl3, Neurl3, Gmpr, Tsr1, Rbpms, Daglb, Haus1, Cd52, Csf2rb2, Cast,
Gal3st1, Emp1, Cenpw, Depdc1a, Grk5, Cln5, Ctps1, 2610318N02Rik, Rad51, Cdca5, Lonp1, B4galt6, Eme1, Sertad3, Prr13, Fam221a, Soat2, Cmtm7, Cdc7, Il2rg, Kif17, Pdxp, Hells, Mcm5, Gemin2,
Tmcc3, Dapk2, Trp53inp1, Kif18b, Klk1b27, Zfp184, Pilrb1, Trmt1, Relb, Ruvbl2, Recql4, Slc37a3, Acvrl1, Dscc1, Ppp1r3d, Pabpc4, Cercam, Ptprcap, Tars2, Oxct1, Cnr2, Mir425, Ska3, Ifit1, Cdca8,
Slc41a2, Cenpn, Mogs, Nme4, Stfa2l1, Gp1bb, Ano10, Shmt1, 1110038B12Rik, Aplnr, Rrs1, Mtfp1, Cenpm, Zfp36l1, Trpc2, Exosc5, Oaf, Yars1, Cd68, Ints1, Fnbp1l, Cluh, Ramp1, Rfc4, Cd274
